Gene list: CPC015 MCF7 24H-ivermectin-10.0
Species: Homo sapiens
Database: Enrichr library LINCS L1000 Chem Pert
Set type: genes differentially expressed after treatment with a drug or compound
Resource: https://clue.io/

Up-regulated or higher (95):
AAMDC, ABCA5, ABCF2, ACACA, ACTG1, ADCY2, ALDH7A1, ALMS1, AMACR, APBB2, ARID4A, ARID5A, ARID5B, ASRGL1, ATN1, ATP2B1, AVIL, B9D2, BCAT2, BCKDK, BCL10, BHLHE40, BNIP3, C2CD5, CABP5,
CACNG4, CACNG5, CAV2, CBLL1, CCDC25, CCL25, CCNC, CD40, CDH3, CDHR1, CEP76, CEP83, CHML, CLEC4A, COL8A2, COX16, CRCP, CRIM1, CRTC1, CTRB2, CYP2W1, DAZAP2, DCTD, DLGAP4, DNAH9,
DNAJB4, DRD2, DYNC2LI1, EBP, EDAR, EPOR, ERLIN1, FAM13B, FBXL12, FERRY3, FOXC2, GABRB3, GAPDH, GAR1, GOLPH3L, GPD2, GREM2, GRID2, HEMK1, HMX1, HNF4G, HSD17B11, ITGA8, ITPR1, MAIP1,
MVB12B, PACSIN3, PPARG, PTGDR, PTK2B, RRP8, SLC25A13, SLC27A3, SMNDC1, SNCA, SORBS3, STK10, STX1A, TCERG1, TRAPPC3, TRIM13, UBQLN2, UNC93B1, USP14, ZWINT

Down-regulated or lower (84):
FRAT2 OXCT1 GUCY1A2 DEGS1 ATP5MJ GNAS COL4A6 CRK ACTB ALOX12 MLLT11 CLCN7 ADAM5 CES3 FXYD3 FBXW4P1 EED CA12 H2AC8 CDC16 TIMM17B PTPRC CD164 FOLH1 BAD
APAF1 CD47 DDOST GAS7 CACNG1 MYL9 FUT2 ARL1 TFDP1 DNAJC1 RPL39L SACK1E TRAM2 APP CYP2C9 CD2BP2 CDH18 ZC2HC1C HYOU1 FUBP1 CASK CCT5 ALOX12B ASNS CNOT4
DBN1 ABHD6 HPCA BCL2 PEX11A GML CADM4 KIFBP STAT5B COL5A1 ATP8B4 PRUNE1 PAFAH1B3 AMH BACH1 CENPA DUSP3 TGFBR2 BCL6 DLX4 AMD1 FLJ11292 DCAKD GUCA2B ATP5MG
ANXA3 ARHGAP28 ACOT13 NOTCH1 BFSP2 CR2 ATP6V1D NOP14-AS1 GPX7
